Organism: Homo sapiens
Source: Enrichr library LINCS L1000 Chem Pert
Set type: genes differentially expressed after treatment with a drug or compound
Resource: https://clue.io/

Up-regulated or higher (70):
- ABHD6 (abhydrolase domain containing 6, acylglycerol lipase)
- ADAP1 (ArfGAP with dual PH domains 1)
- AGL (amylo-alpha-1,6-glucosidase and 4-alpha-glucanotransferase)
- ANK1 (ankyrin 1)
- AOX1 (aldehyde oxidase 1)
- ARF6 (ARF GTPase 6)
- ARFGAP1 (ARF GTPase activating protein 1)
- ARID1A (AT-rich interaction domain 1A)
- ASPN (asporin)
- CALM1 (calmodulin 1)
- CD164 (CD164 molecule)
- CHAC1 (ChaC glutathione specific gamma-glutamylcyclotransferase 1)
- CHML (CHM like Rab escort protein)
- CINP (cyclin dependent kinase 2 interacting protein)
- CLIP1 (CAP-Gly domain containing linker protein 1)
- COL4A3 (collagen type IV alpha 3 chain)
- CYLD (CYLD lysine 63 deubiquitinase)
- CYP2E1 (cytochrome P450 family 2 subfamily E member 1)
- DEFB1 (defensin beta 1)
- DNMT1 (DNA methyltransferase 1)
- DUSP26 (dual specificity phosphatase 26)
- EBP (EBP cholestenol delta-isomerase)
- EPHA3 (EPH receptor A3)
- ESR1 (estrogen receptor 1)
- EXT1 (exostosin glycosyltransferase 1)
- GCLC (glutamate-cysteine ligase catalytic subunit)
- HSPB3 (heat shock protein family B (small) member 3)
- HTR5A (5-hydroxytryptamine receptor 5A)
- HUNK (hormonally up-regulated Neu-associated kinase)
- HUS1 (HUS1 checkpoint clamp component)
- IDE (insulin degrading enzyme)
- IDH3G (isocitrate dehydrogenase (NAD(+)) 3 non-catalytic subunit gamma)
- INO80B (INO80 complex subunit B)
- IRX4 (iroquois homeobox 4)
- ITCH (itchy E3 ubiquitin protein ligase)
- ITM2B (integral membrane protein 2B)
- ITPR1 (inositol 1,4,5-trisphosphate receptor type 1)
- JAG2 (jagged canonical Notch ligand 2)
- KAZALD1 (Kazal type serine peptidase inhibitor domain 1)
- KCNQ3 (potassium voltage-gated channel subfamily Q member 3)
- LDLRAP1 (low density lipoprotein receptor adaptor protein 1)
- LIMCH1 (LIM and calponin homology domains 1)
- MELK (maternal embryonic leucine zipper kinase)
- NCK1 (NCK adaptor protein 1)
- NR4A2 (nuclear receptor subfamily 4 group A member 2)
- OSBPL7 (oxysterol binding protein like 7)
- PGAM1 (phosphoglycerate mutase 1)
- PI3 (peptidase inhibitor 3)
- PKLR (pyruvate kinase L/R)
- PLK1 (polo like kinase 1)
- PLXNB2 (plexin B2)
- POU3F2 (POU class 3 homeobox 2)
- PPP2R5D (protein phosphatase 2 regulatory subunit B'delta)
- PRDM4 (PR/SET domain 4)
- PSG1 (pregnancy specific beta-1-glycoprotein 1)
- PTMA (prothymosin alpha)
- RAB11FIP2 (RAB11 family interacting protein 2)
- RBM42 (RNA binding motif protein 42)
- RELB (RELB proto-oncogene, NF-kB subunit)
- SFRP1 (secreted frizzled related protein 1)
- SOX11 (SRY-box transcription factor 11)
- SYNRG (synergin gamma)
- TOX4 (TOX high mobility group box family member 4)
- UBR7 (ubiquitin protein ligase E3 component n-recognin 7)
- UCP3 (uncoupling protein 3)
- ZNF816 (zinc finger protein 816)
- ZWILCH (zwilch kinetochore protein)
- ZWINT (ZW10 interacting kinetochore protein)
- ZXDB (zinc finger X-linked duplicated B)
- ZXDC (ZXD family zinc finger C)

Down-regulated or lower (48):
ACTL7A, ADCK2, ADO, AHNAK, AKT3, ANK2, ANKRA2, ANKRD36BP2, AOAH, ARL2BP, ASAP3, ASGR1, ATAD2, ATF4, ATF7IP, ATRX, BBS4, BCAN, BMP3, C6orf62, CARS2, CENPS, CHD3, CLDN7, COL5A3,
CTBP2, DAP, DDX49, DPT, DSG2, DSP, EDEM3, ELK4, GABRP, GNAT1, HBB, HCG4B, HEMK1, HS3ST1, IGSF9B, NPR2, NRF1, NTRK2, NYX, PPP1R12B, RADX, SZRD1, TUBB6

Gene list: CPC006 WSUDLCL2 6H-BRD-K15318909-44.4
